Organism: Mus musculus
Source: Enrichr library TF Perturbations Followed by Expression
Set type: genes differentially expressed after knockdown, knockout, mutation or overexpression of the named gene
Resource: http://www.ncbi.nlm.nih.gov/geo/

Up-regulated or higher (232):
Abcg1, Acot7, Actr3, Acyp1, Adgrg1, Adgrl4, Aff3, Ahsp, Akap11, Anxa4, Ap4m1, Asah1, Asf1b, Atp6v1f, B2m, B4galt1, B4galt7, Bloc1s2, Borcs5, Brk1, Calr, Cat, Cbx3, Ccr1, Ccr2,
Cd27, Cd34, Cd48, Cd53, Cd93, Cdc25b, Cenpq, Cep170, Cep55, Cers6, Cln6, Cog3, Comt, Coro2a, Coro7, Cox6b2, Cpa3, Cpne1, Crlf2, Crls1, Csf1r, Ctu2, D2hgdh, Ddx3x, Dek,
Dhrs3, Dap3, Dnmt1, Dpp4, Dusp1, Dusp6, Ect2, Eef1a1, Eeig2, Egr1, Ehd4, Ehmt1, Eif3i, Eif4b, Emb, Eri1, Ero1a, F13a1, Fabp5, Fam13b, Fbxl17, Fbxo11, Fcer1a, Fcer1g, Fiz1,
Flnb, Fos, Fus, Fxyd5, Gbp7, Gdf3, Gdpd3, Gja1, Glo1, Gltp, Gnl3, Golga7, Gon4l, Gpr171, Gria3, Gtf2a2, H6pd, Heatr3, Hebp1, Hnrnpa3, Hnrnpk, Hsd17b12, Hycc1, Idh1, Idi1,
Ier3, Ifitm1, Ifitm3, Ift140, Ik, Il5, Ino80c, Iqgap2, Itga1, Josd1, Kdm2b, Larp1, Llph, Lratd2, Lrwd1, Lyplal1, Lyrm4, Macroh2a1, Mak16, Map3k1, Map3k5, Mat2a, Mdc1, Morf4l1, Mrfap1,
Mrpl32, Mrps30, Mthfd1l, Mtrr, Myadm, Myo18a, Nap1l1, Nap1l4, Ncoa3, Ncoa5, Nemp2, Nlrc5, Nnt, Nop10, NR1I4, Osbpl11, Osbpl8, P2rx7, Pcnt, Pdcd4, Pdss2, Pdxp, Pebp1, Perp, Plaat3,
Polr3gl, Ppia, Ppil1, Ppp1cb, Prdx2, Prelid3b, Prex1, Prr13, Psip1, Ptges3, Ptma, Ptp4a2, Ptp4a3, Rbak, Rbm45, Rbm48, Rgs18, Rnf141, Rnf217, Rpl28, Rpl3, Rpl36a, Rpl6, Rps15a, Rps5,
S100a10, S100a9, Selenop, SGO2, Slc25a4, Slc35e2, Slc35e3, Slc38a1, Slc49a4, Smim15, Smim7, Snhg8, Snx10, Snx17, Acat2, Spn, Stat1, Suds3, Sumf1, Tceal8, Tdg, Tet2, Tex2, Tgfbi, Tigd3,
Timmdc1, Tmem176a, Tmem176b, Tmem184b, Tmem71, Tmub2, Tmx4, Tpm3, Trappc8, Trit1, Trmt112, Tuba1b, Tusc1, Tyrobp, Uap1, Ubald2, Ubc, Ube3d, Upf1, Urod, Utp4, Utrn, Vamp7, Vbp1, Vhl,
Vim, Vkorc1, Xist, Ywhae, Ywhaz, Zbtb18, Zranb2

Down-regulated or lower (277):
Trnau1ap, Glrx, Ndufb7, Cd24a, Ndufb10, Pglyrp1, Ruvbl1, Tmem97, Sec13, Nme2, Cytip, Lamtor3, Adcy7, Clk3, Laptm4b, Rpl14, Pptc7, Hp, Rpl36, Mgam, Nsmce1, Pet100, Cxcr4, Phgdh, Pgd,
Arl3, Poglut1, Gpx1, Arl6ip4, Phf13, Syce2, Mtm1, Rps2, Manf, Taf5, Mpc1, MARC2, Atp11b, Cercam, Nt5c, Fkbp3, Dph5, Commd9, Lgals1, Snhg6, Dbi, CSF2RBP1, Manba, Mrps24, Mief2,
Aldh9a1, G3bp1, Acads, Ndufa5, Sec61g, Med21, Hsd11b1, Bag6, Cyb561d2, Cdc123, Tmem18, Olr1, Cd81, Timm23, Pf4, Eci1, Noa1, Serf2, Tmem256, Rps7, Dynll1, Fstl3, Dstn, Psmd14, Rpl21,
Cnn2, Etfb, Pfdn2, Psmg1, Optn, Ndufb3, Mxi1, Gas5, Esco1, Micu2, Gga2, Bin1, Srp9, Fam107b, Rhob, Mrpl20, Cyrib, Mrps16, Gar1, Spcs3, Cope, Ufc1, Abcb10, Nherf1, Adgrl2,
Ddx39a, Bnip3l, Abracl, Ddx3y, Spata13, Xtbd1, Pdf, Chdh, Ms4a3, Prdx5, Ctse, Tifab, Banf1, Slc39a11, Mnd1, Surf4, Il22ra2, Adi1, Msrb1, Cyba, Cinp, Znhit1, Smarcd2, Lonrf1, Hpse,
Sgms2, Ostc, Nars1, Rps6, Myl6, Hint2, Ctsh, Necap1, Mettl3, Sacm1l, Ndufs3, Poldip3, Dynlrb1, Cycs, Gstm1, Acot13, Igf2bp2, Lsm6, Cmas, Cyb5r4, Uchl3, Hspe1, Pigq, Prom1, Med7,
Ndufa13, Man1c1, Mapkapk3, Rpl18a, Csrnp2, Abhd14b, Ppp3ca, Elob, Rps9, Gtf2f2, Slc28a2, Rps6ka1, Rsrp1, Kctd10, Arl6ip5, Rplp1, Taf9, Dock9, Sar1b, Psma3, Mtmr9, Ptgr1, Tmem234, Ncf4, Sf3a2,
Sirt6, Pdia4, Slc22a3, Mtap, Prdm4, Zbtb22, Cnn3, Mier3, H2bc13, Prtn3, U2af1, Exosc9, Ubxn1, Smdt1, Rpl32, Atp5mf, Ap2s1, H2bc21, Cox7a2, Rplp0, Ccdc90b, Calm3, Rida, Srgn, Rps8,
Cd47, Selenow, Afap1, Gdap2, Pdcd6, Kbtbd4, Dhx30, Park7, Acot9, Slc16a1, Rela, Rpl19, Pcna, Tial1, Psmb5, Adprm, Gng10, Cldn25, Tmem86a, Mrm3, Mrto4, Mrps18c, Rnf7, Sdf2l1, Abhd11,
Cks2, Anxa3, Dmkn, Ifngr1, Rsbn1, Pfdn5, Ypel5, Nmi, Prmt5, Atp5mk, Abitram, Snrpb, Sars1, Coq7, Entpd4, Rpl18, S100a8, Pcnp, Fcgr4, Arhgap9, Romo1, Snrpf, Snapin, Snx5, Ctsg,
H2aj, Map4k1, Blmh, Chst13, Csnk2b, Mrpl52, Edf1, Ndufv3, Slc75a1, Elovl5, Dazap1, Pomp, Samm50, Taldo1, Naxe, Serpine2, Chchd1, Immp1l, Arhgdib, Efhd2, Ccnh, Atp6v1d, Atp6v0c, Dhcr7, Tmsb4x,
Cebpzos, Trim25

Gene set: TET2 KO MOUSE GSE27816 CREEDSID GENE 458
Study: GSE27816
